ORC4
Homo sapiens, Harmonizome dataset CM4AI KOLF21J CRISPRi Gene Perturbation Atlas

origin recognition complex, subunit 4. The origin recognition complex (ORC) is a highly conserved six subunit protein complex essential for the initiation of the DNA replication in eukaryotic cells. Studies in yeast demonstrated that ORC binds specifically to origins of replication and serves as a platform for the assembly of additional initiation factors such as Cdc6 and Mcm proteins. This gene encodes a subunit of the ORC complex. Several alternatively spliced transcript variants, some of which encode the same protein, have been reported for this gene. [provided by RefSeq, Oct 2010] (NCBI Entrez Gene Database, 5000)

Set type: gene perturbation
Association: gene-gene perturbation associations by differential expression of gene A following perturbation of gene B
Measurement: gene expression by RNA-seq

Increased expression (240):
VCX, RHCG, UTS2B, VWA3B, CYS1, PDE1B, LDHAL6A, IDO2, COLEC10, NIPA2, CSPG4, MS4A4A, PLIN4, UBE2U, PECAM1, BTBD19, CRYBA4, PLCD4, LY6L, ALAS2, MAGEA9, MGAM2, SLC35G5, PKP1, HES4,
SMARCD2, CIMAP1D, PEAR1, ADTRP, MAGEA8, MDFIC2, KITLG, COL4A5, SOX1, PABIR3, ALB, ICOSLG, GREP1, SLC26A7, ADGRE3, SLC46A2, AADACL4, PAX7, MUSK, GUCY2D, OR13C3, RPL3L, ASCC3, USP50, TMEM217,
CD68, OC90, NPIPA7, BSX, ABCG5, ADAMTSL5, GRIA2, GABRA4, MFAP5, WASF2, NOTCH2NLB, ADAMTSL4-AS2, BRINP3, BIRC3, CASP4, GNRHR, BTBD9, ARMCX5-GPRASP2, NGEF, TBX10, C15orf62, VXN, ABCA9, ZNF683, ZAR1L,
FAM131C, ACSL5, ERVW-1, SLC2A7, GIPC3, UNC93A, CCER2, MYH8, SIM1, PLN, GASK1B, JAML, MLN, NR0B1, DMKN, DUSP29, CD79A, MUCL3, COXFA4L2, DAO, CLDN5, VIT, DMP1, ELAVL3, P2RY8,
ACP4, MAJIN, OR2AT4, ZNF862, PIWIL3, C1QTNF1, C1QL3, ESR1, NFILZ, IL5, CCDC92, MUL1, PLVAP, PLA2G4C, FAM163A, GOLGA6B, GOLGA6C, TDRD10, CDH19, CBX7, MAB21L3, POU2AF1, TTC9B, WNT7B, S100Z,
DEFB107B, ETNPPL, SMIM22, PMP2, DCAF12L2, WFIKKN2, ITGAL, PCDHGB1, FCF1, KCNK7, OR56A4, KLHL4, EVPLL, ZNF420, PPP1R14D, BCL2L15, DCN, TYR, PCDHAC2, ADAM18, NPY2R, TEX26, CCDC175, OR52N2, CFB,
NLGN4X, B4GALNT2, DEFA5, LRRK2, KLK15, KLK11, SVOP, CHIT1, PTPN20, CRYBA1, SLC17A8, TAPBPL, GDPD3, CRTAM, SERPIND1, HEPHL1, ERAP2, CCDC87, CYP4B1, PIEZO2, DCST2, CD226, STOML3, IL33, MMP10,
IFITM10, ALDH8A1, SSH2, TREML2, CRYGN, CHD5, GALR3, LDHC, CSNK2A3, MYO1G, ITIH2, NMUR1, NWD2, ADAM28, HEPN1, OR2H2, CDH10, ARL6IP1, CHAD, APOL6, NPAS2, PXT1, PPEF1, FCAR, FRMPD2,
NNMT, TGM7, DMBT1, PTPRG, FBXO11, ZNF492, HMMR, RBBP8, ZNF860, ETNK1, GGT7, DUSP16, GARIN2, CPTP, WSCD2, SLC5A2, LDB3, BAX, PLEKHB2, DYNLT3, SNCAIP, NOP2, RIC1, EFS, RAP2B,
AMPD2, PELI1, DIXDC1, RIPOR2, TMSB4X, SELENOV, ATF7, OSTM1, ZFP41, ZNF655, ZNF296, DTWD2, NSDHL, RBM47, CDKN1A

Decreased expression (116):
TET2, AFAP1L2, ORC4, HSPA12B, ZNF783, ZMYND19, IKBKB, SETD1B, MBD5, RXYLT1, RASSF10, SHCBP1, SKIDA1, MANSC4, NME8, DAP, ACTR5, ATOH7, WAS, FGF4, PLXNA3, MRPL21, ATG101, ILKAP, TAX1BP1,
ADH4, GNPNAT1, CCDC110, AKAP3, ACSL1, APOBEC3D, CTDSPL2, MDC1, GPAT3, NTAQ1, CFAP298, CCDC196, CCDC43, CACNG2, SPDYE16, SNRPG, SELENOH, PEX12, ULBP3, C10orf67, ARHGEF33, RSRP1, MYT1, TNS1-AS1, RGPD5,
ARHGAP40, SYNPO, OPTC, KCNV1, IGIP, C4orf51, GDPD5, C6orf132, GET4, IL20RB, CLTCL1, PXMP4, USP14, EFCAB8, NPIPB15, XPO7, APOA1, PCDHA13, TAS2R46, GCNT7, EIF3H, UBL3, NDUFAF2, SNTN, FSTL3,
MOXD1, UPF2, ZNF486, DEPDC7, PPFIBP2, ALOX12, KAT6A, TAGLN3, DUSP14, GPHRA, ZNF706, RANBP1, SNRPD3, SMIM8, AP1B1, MRPL49, METTL2B, PAQR4, MSN, FPGT, GPA33, STAT5A, NGF, PCK2, ERAS,
TNNC1, TRIM3, TRPT1, MTA2, ZNF142, MREG, LOC730098, ROR2, SGPL1, KATNA1, PLAAT1, TZMP1, STK32C, L1TD1, ZNF254, EIF3K
